Gene set: CPC004 VCAP 6H-protein tyrosine phosphatase inhibitor iv-10.0
Species: Homo sapiens
Database: Enrichr library LINCS L1000 Chem Pert
Set type: genes differentially expressed after treatment with a drug or compound
Resource: https://clue.io/

Up-regulated or higher (13):
AP3S2, AP2S1, CCDC144A, NR0B2, COCH, PLS1, BTK, CXCR4, PRPF18, CD163, ZC3H7B, DEFB1, SLC11A2

Down-regulated or lower (26):
LMX1B, CEBPE, ITPR2, COL8A1, RBM15B, CPOX, ABCF3, CPNE6, GP2, CASP3, CD47, DPY19L2P2, ADRB2, HLA-DMA, DPYD, COASY, CEP135, DHRS2, PSMC6, MMP1, ZSCAN2, PVRIG, DRD3, BEX4, NIPSNAP1,
PPWD1
